Organism: Homo sapiens
Source: DSigDB
Evidence: expression signature from Connectivity Map microarrays

Down in MCF7 cells (8):
- LINC00273 (long independently transcribed non-coding RNA 273)
- NPIPB3 (nuclear pore complex interacting protein family member B3)
- NPIPB11 (nuclear pore complex interacting protein family member B11)
- CFDP1 (chromatin remodeling protein CFDP1)
- LOC613037
- NPIPB4 (nuclear pore complex interacting protein family member B4)
- TRMT2B (tRNA methyltransferase 2B)
- NPIPB5 (nuclear pore complex interacting protein family member B5)

Compound: sparteine
